Almonertinib (mesylate)_SNU-1
Homo sapiens, Harmonizome dataset Tahoe Therapeutics Tahoe 100M Perturbation Atlas

Almonertinib (mesylate) perturbation in SNU-1 cell line (Tahoe Therapeutics)

Set type: drug perturbation
Association: gene-drug perturbation associations by differential expression of gene following drug perturbation
Measurement: gene expression by RNA-seq

Increased expression (100):
- PDE4B (phosphodiesterase 4B)
- GNPDA1 (glucosamine-6-phosphate deaminase 1)
- FLNB (filamin B)
- EEF1A1 (eukaryotic translation elongation factor 1 alpha 1)
- PABPC1 (poly(A) binding protein cytoplasmic 1)
- ECT2 (epithelial cell transforming 2)
- CRIM1 (cysteine rich transmembrane BMP regulator 1)
- HNRNPA1 (heterogeneous nuclear ribonucleoprotein A1)
- ZNF292 (zinc finger protein 292)
- INPP4B (inositol polyphosphate-4-phosphatase type II B)
- RPL13A (ribosomal protein L13a)
- B3GALT1 (beta-1,3-galactosyltransferase 1)
- TPT1 (tumor protein, translationally-controlled 1)
- EEF1G (eukaryotic translation elongation factor 1 gamma)
- DSCAM (DS cell adhesion molecule)
- LPP (LIM domain containing preferred translocation partner in lipoma)
- DLG1 (discs large MAGUK scaffold protein 1)
- HNRNPA2B1 (heterogeneous nuclear ribonucleoprotein A2/B1)
- SCD (stearoyl-CoA desaturase)
- ERO1A (endoplasmic reticulum oxidoreductase 1 alpha)
- RPL35A (ribosomal protein L35a)
- RPL23 (ribosomal protein L23)
- ELOVL5 (ELOVL fatty acid elongase 5)
- EEF2 (eukaryotic translation elongation factor 2)
- RPL26 (ribosomal protein L26)
- CPED1 (cadherin like and PC-esterase domain containing 1)
- TGFBR3 (transforming growth factor beta receptor 3)
- PPP1R15A (protein phosphatase 1 regulatory subunit 15A)
- GAPDH (glyceraldehyde-3-phosphate dehydrogenase)
- CD47 (CD47 molecule)
- RPS8 (ribosomal protein S8)
- AGAP1 (ArfGAP with GTPase domain, ankyrin repeat and PH domain 1)
- PLXNA1 (plexin A1)
- ZEB1 (zinc finger E-box binding homeobox 1)
- CAMTA1 (calmodulin binding transcription activator 1)
- PYGB (glycogen phosphorylase B)
- RPL37A (ribosomal protein L37a)
- HNRNPH1 (heterogeneous nuclear ribonucleoprotein H1)
- RPL5 (ribosomal protein L5)
- WDR43 (WD repeat domain 43)
- GANAB (glucosidase II alpha subunit)
- LDHA (lactate dehydrogenase A)
- GOLGA4 (golgin A4)
- MSI2 (musashi RNA binding protein 2)
- HDAC9 (histone deacetylase 9)
- CALR (calreticulin)
- MLLT10 (MLLT10 histone lysine methyltransferase DOT1L cofactor)
- GLI2 (GLI family zinc finger 2)
- NAP1L1 (nucleosome assembly protein 1 like 1)
- SPTBN1 (spectrin beta, non-erythrocytic 1)
- NPAS2 (neuronal PAS domain protein 2)
- EPS8 (EGFR pathway substrate 8, signaling adaptor)
- PTK2 (protein tyrosine kinase 2)
- GCNT1 (glucosaminyl (N-acetyl) transferase 1)
- VMP1 (vacuole membrane protein 1)
- NUP58 (nucleoporin 58)
- HNRNPU (heterogeneous nuclear ribonucleoprotein U)
- NAV2 (neuron navigator 2)
- RPS3 (ribosomal protein S3)
- PCBP2 (poly(rC) binding protein 2)
- HMGA1 (high mobility group AT-hook 1)
- RHEB (Ras homolog, mTORC1 binding)
- SAMD4A (sterile alpha motif domain containing 4A)
- ZMIZ1 (zinc finger MIZ-type containing 1)
- PFN1 (profilin 1)
- FASN (fatty acid synthase)
- PUM2 (pumilio RNA binding family member 2)
- MKI67 (marker of proliferation Ki-67)
- MYL6 (myosin light chain 6)
- IGF1R (insulin like growth factor 1 receptor)
- PNISR (PNN interacting serine and arginine rich protein)
- FAT1 (FAT atypical cadherin 1)
- P4HB (prolyl 4-hydroxylase subunit beta)
- RBPJ (recombination signal binding protein for immunoglobulin kappa J region)
- FLNA (filamin A)
- GSE1 (Gse1 coiled-coil protein)
- FBLN2 (fibulin 2)
- CORO1C (coronin 1C)
- PTTG1IP (PTTG1 interacting protein)
- CTIF (cap binding complex dependent translation initiation factor)
- CACNB4 (calcium voltage-gated channel auxiliary subunit beta 4)
- PPP3CA (protein phosphatase 3 catalytic subunit alpha)
- CYTH3 (cytohesin 3)
- RPL9 (ribosomal protein L9)
- SREBF2 (sterol regulatory element binding transcription factor 2)
- ENOX1 (ecto-NOX disulfide-thiol exchanger 1)
- CALU (calumenin)
- ANKRD11 (ankyrin repeat domain 11)
- ENTPD6 (ectonucleoside triphosphate diphosphohydrolase 6)
- AMOTL2 (angiomotin like 2)
- FAM13A (family with sequence similarity 13 member A)
- CAMK1D (calcium/calmodulin dependent protein kinase ID)
- DNAJC5 (DnaJ heat shock protein family (Hsp40) member C5)
- XPO6 (exportin 6)
- DENND1A (DENN domain containing 1A)
- TMEM65 (transmembrane protein 65)
- RPS13 (ribosomal protein S13)
- CRY1 (cryptochrome circadian regulator 1)
- PRELID2 (PRELI domain containing 2)
- KDM3A (lysine demethylase 3A)

Decreased expression (100):
PDE4D, PKM, ADAM10, MINDY2, RPS2, EML4, ITGB1, RPLP1, TXNRD1, NFE2L2, NPM1, SERPINB1, SPATS2L, IFI16, STAT1, TNFRSF11B, CITED2, IRF2BP2, FTL, CCND1, ZBTB20, SPRY1, ANXA1, EIF2AK2, HSP90B1,
HSPD1, GOLM2, TAOK1, BMP10, RPLP0, EXOC6B, JMJD1C, DUSP6, SLC38A2, AHNAK, SPIDR, TASOR2, ACTR2, HSP90AA1, ERC2, TAF1D, ZBTB10, CD55, GPHN, HSPH1, EIF1, ZBTB38, MAP1LC3B, PARP14, DGKH,
ZNF638, BBS9, ALDH3A2, PCM1, OSMR, ZMYM2, MAN1A2, DDX17, LARS1, BMP2K, APLP2, NIN, BPTF, NBEA, FBXL17, NF1, IARS1, SP100, DOCK3, RPS6, SNX6, ECPAS, ACBD3, ARPP19, CERT1,
LOC112694756, MAP4, SQSTM1, PDIA3, ARHGAP32, ATP11B, MIPOL1, ITFG1, HSP90AB1, UBXN4, SENP6, EIF4G3, EIF5B, VPS13B, SHC1, BOD1L1, MACROD2, ALDH1A2, IL6ST, SEPTIN7, POTEF, TBL1XR1, PLK2, DENND4C, UNC5C
